BRD-K96076993_-666_A375_6.0_h_10.0_um
Homo sapiens, Harmonizome dataset LINCS L1000 CMAP Signatures of Differentially Expressed Genes for Small Molecules

Set type: small molecule perturbation
Association: gene-small molecule associations by differential expression of gene following small molecule perturbation
Measurement: gene expression by L1000 assay

Increased expression (129):
- DDIT4 (DNA damage inducible transcript 4)
- NUPR1 (nuclear protein 1, transcriptional regulator)
- CD69 (CD69 molecule)
- KLF4 (KLF transcription factor 4)
- KDM5B (lysine demethylase 5B)
- GPRC5A (G protein-coupled receptor class C group 5 member A)
- RHOB (ras homolog family member B)
- CXCL2 (C-X-C motif chemokine ligand 2)
- MTUS1 (microtubule associated scaffold protein 1)
- HSPA2 (heat shock protein family A (Hsp70) member 2)
- ZNF274 (zinc finger protein 274)
- HSPB8 (heat shock protein family B (small) member 8)
- DNAJA1 (DnaJ heat shock protein family (Hsp40) member A1)
- IER2 (immediate early response 2)
- IER5 (immediate early response 5)
- ATP1B1 (ATPase Na+/K+ transporting subunit beta 1)
- KLF11 (KLF transcription factor 11)
- PNP (purine nucleoside phosphorylase)
- FXYD6 (FXYD domain containing ion transport regulator 6)
- NR4A1 (nuclear receptor subfamily 4 group A member 1)
- MEG3 (maternally expressed 3)
- FILIP1L (filamin A interacting protein 1 like)
- JUNB (JunB proto-oncogene, AP-1 transcription factor subunit)
- HES1 (hes family bHLH transcription factor 1)
- CXCL13 (C-X-C motif chemokine ligand 13)
- PELI1 (pellino E3 ubiquitin protein ligase 1)
- GADD45A (growth arrest and DNA damage inducible alpha)
- CCNL1 (cyclin L1)
- SRRM2 (serine/arginine repetitive matrix 2)
- CITED2 (Cbp/p300 interacting transactivator with ED-rich tail 2)
- DEPP1 (DEPP autophagy regulator 1)
- RGS2 (regulator of G protein signaling 2)
- HMGCS1 (3-hydroxy-3-methylglutaryl-CoA synthase 1)
- SFRP4 (secreted frizzled related protein 4)
- DUSP5 (dual specificity phosphatase 5)
- HMOX1 (heme oxygenase 1)
- KLF6 (KLF transcription factor 6)
- H2BC12 (H2B clustered histone 12)
- SOX4 (SRY-box transcription factor 4)
- BRD2 (bromodomain containing 2)
- ID2 (inhibitor of DNA binding 2)
- IFRD1 (interferon related developmental regulator 1)
- SGK1 (serum/glucocorticoid regulated kinase 1)
- OSR2 (odd-skipped related transciption factor 2)
- SERPINH1 (serpin family H member 1)
- CNOT2 (CCR4-NOT transcription complex subunit 2)
- DUSP2 (dual specificity phosphatase 2)
- EGR3 (early growth response 3)
- H2AC8 (H2A clustered histone 8)
- ARG2 (arginase 2)
- SRSF7 (serine and arginine rich splicing factor 7)
- ATF3 (activating transcription factor 3)
- TRIB1 (tribbles pseudokinase 1)
- CCL4 (C-C motif chemokine ligand 4)
- MMP11 (matrix metallopeptidase 11)
- S100A10 (S100 calcium binding protein A10)
- CD55 (CD55 molecule (Cromer blood group))
- H2BC8 (H2B clustered histone 8)
- RUBCNL (rubicon like autophagy enhancer)
- ID3 (inhibitor of DNA binding 3)
- RND1 (Rho family GTPase 1)
- H2BC5 (H2B clustered histone 5)
- SERPINA1 (serpin family A member 1)
- RGS1 (regulator of G protein signaling 1)
- NEFL (neurofilament light chain)
- EGR1 (early growth response 1)
- CTSE (cathepsin E)
- EEF1A2 (eukaryotic translation elongation factor 1 alpha 2)
- CCN1 (cellular communication network factor 1)
- H2BC9 (H2B clustered histone 9)
- EFNA1 (ephrin A1)
- PPP1R15A (protein phosphatase 1 regulatory subunit 15A)
- KLF2 (KLF transcription factor 2)
- DUSP1 (dual specificity phosphatase 1)
- RELB (RELB proto-oncogene, NF-kB subunit)
- NR4A3 (nuclear receptor subfamily 4 group A member 3)
- ZFP36L1 (ZFP36 like 1 zinc finger CCCH-type)
- MMP1 (matrix metallopeptidase 1)
- MAFF (MAF bZIP transcription factor F)
- BCL6 (BCL6 transcription repressor)
- H2BC7 (H2B clustered histone 7)
- CMAHP (cytidine monophospho-N-acetylneuraminic acid hydroxylase, pseudogene)
- BAMBI (BMP and activin membrane bound inhibitor)
- PTGER4 (prostaglandin E receptor 4)
- SLC2A3 (solute carrier family 2 member 3)
- MYC (MYC proto-oncogene, bHLH transcription factor)
- CADM1 (cell adhesion molecule 1)
- INSIG1 (insulin induced gene 1)
- LRRC15 (leucine rich repeat containing 15)
- ZFP36 (ZFP36 zinc finger CCCH-type)
- ZBTB35 (zinc finger and BTB domain containing 35)
- ARID4B (AT-rich interaction domain 4B)
- HSPH1 (heat shock protein family H (Hsp110) member 1)
- BCL3 (BCL3 transcription coactivator)
- FOS (Fos proto-oncogene, AP-1 transcription factor subunit)
- GADD45B (growth arrest and DNA damage inducible beta)
- PLK2 (polo like kinase 2)
- H2BC12L (H2B clustered histone 12 like)
- TUFT1 (tuftelin 1)
- BTG1 (BTG anti-proliferation factor 1)
- SOCS1 (suppressor of cytokine signaling 1)
- RGS16 (regulator of G protein signaling 16)
- TNFAIP3 (TNF alpha induced protein 3)
- BAG3 (BAG cochaperone 3)
- MCL1 (MCL1 apoptosis regulator, BCL2 family member)
- EGR2 (early growth response 2)
- PMAIP1 (phorbol-12-myristate-13-acetate-induced protein 1)
- SIK1 (salt inducible kinase 1)
- ZFP36L2 (ZFP36 like 2 zinc finger CCCH-type)
- JUP (junction plakoglobin)
- 1060P11.3
- FOSB (FosB proto-oncogene, AP-1 transcription factor subunit)
- HSPA6 (heat shock protein family A (Hsp70) member 6)
- ID1 (inhibitor of DNA binding 1)
- SOCS3 (suppressor of cytokine signaling 3)
- JUN (Jun proto-oncogene, AP-1 transcription factor subunit)
- H1-2 (H1.2 linker histone, cluster member)
- GEM (GTP binding protein overexpressed in skeletal muscle)
- DDIT3 (DNA damage inducible transcript 3)
- S100P (S100 calcium binding protein P)
- NR4A2 (nuclear receptor subfamily 4 group A member 2)
- LDLR (low density lipoprotein receptor)
- AKAP13 (A-kinase anchoring protein 13)
- BTG2 (BTG anti-proliferation factor 2)
- NLRP2 (NLR family pyrin domain containing 2)
- HERPUD1 (homocysteine inducible ER protein with ubiquitin like domain 1)
- HSPA1A (heat shock protein family A (Hsp70) member 1A)
- ARC (activity regulated cytoskeleton associated protein)
- DNAJB1 (DnaJ heat shock protein family (Hsp40) member B1)

Decreased expression (41):
- ACOT9 (acyl-CoA thioesterase 9)
- ACSL4 (acyl-CoA synthetase long chain family member 4)
- AKR1B1 (aldo-keto reductase family 1 member B)
- AKR1C3 (aldo-keto reductase family 1 member C3)
- ALDH1A3 (aldehyde dehydrogenase 1 family member A3)
- ALOX5AP (arachidonate 5-lipoxygenase activating protein)
- ARFIP2 (ARF interacting protein 2)
- ARPP19 (cAMP regulated phosphoprotein 19)
- ASPH (aspartate beta-hydroxylase)
- CA12 (carbonic anhydrase 12)
- CALD1 (caldesmon 1)
- CALU (calumenin)
- CD36 (CD36 molecule (CD36 blood group))
- CD59 (CD59 molecule (CD59 blood group))
- DAB2 (DAB adaptor protein 2)
- ENPP4 (ectonucleotide pyrophosphatase/phosphodiesterase 4)
- F2R (coagulation factor II thrombin receptor)
- FCGBP (Fc gamma binding protein)
- GOLGA8A (golgin A8 family member A)
- IPO5 (importin 5)
- LUC7L3 (LUC7 like 3 pre-mRNA splicing factor)
- LYPLA1 (lysophospholipase 1)
- MAN1A2 (mannosidase alpha class 1A member 2)
- MAP1B (microtubule associated protein 1B)
- NFIB (nuclear factor I B)
- NQO1 (NAD(P)H quinone dehydrogenase 1)
- NRN1 (neuritin 1)
- PFN2 (profilin 2)
- PLEKHB1 (pleckstrin homology domain containing B1)
- PUF60 (poly(U) binding splicing factor 60)
- RCN2 (reticulocalbin 2)
- RNASE1 (ribonuclease A family member 1, pancreatic)
- RPS11 (ribosomal protein S11)
- SCGB2A2 (secretoglobin family 2A member 2)
- SELENOP (selenoprotein P)
- SLC39A6 (solute carrier family 39 member 6)
- SRPX (sushi repeat containing protein X-linked)
- SST (somatostatin)
- TCEA1 (transcription elongation factor A1)
- TGFBI (transforming growth factor beta induced)
- TM4SF1 (transmembrane 4 L six family member 1)
